# LRRN1

Organism: Homo sapiens
Source: CM4AI KOLF21J CRISPRi Gene Perturbation Atlas, Harmonizome

Up-regulated genes (233):
ACTN2 AURKB SELENOF CFAP92 ARL14EPL FPR2 TMEM119 SPEM1 CST4 CD6 TPBGL RPL35A BPI NIM1K SHANK2 TMEM176B MYO7A SCG2 TLX2 MCM3AP CCL25 KRT86 GPR62 MT1A XAF1
CD53 TSC22D1 HRG TMEM255A GABRA4 DEFB4A CRH TEKT2 FAM228A TRIM69 APOBEC3A TTC24 CLDN2 STXBP4 IFT54 THRSP DEPP1 SLC4A5 GP5 CLEC2B OR52K1 RBMS2 ITK CABP1 MAGEA2B
OR7D2 EFCAB12 PDCD10 VMO1 CDH7 ST6GALNAC1 HMX2 MAGEB2 CFC1 AZGP1 ATP2B3 NOPCHAP1 TAS2R43 HLA-DPA1 IRAG2 ZNF226 SACK1D TMPRSS7 KLHL33 LPA APOL5 KIF14 PCDHB1 CD33 PON3
GPBAR1 RASA4B DYDC1 GDF9 GRINA SAA1 XYLB GNAT3 SLCO1C1 ALG11 BTN1A1 MEIKIN PABIR3 SHC3 CYREN CD38 MEIG1 KIF12 SIX6 AMN1 MSTN UNKL TRIM31 C11orf97 PARD3
RDH16 RPEL1 OR2AJ1 CFAP47 CATIP ADAM18 IL18R1 GJB3 NFKB1 DMRT3 ZNF738 PITRM1 AMBN C1GALT1C1L ZNF518A SMYD1 DMRTC1 CELF6 UNC13C CHST5 SH2D1B NUDT8 STING1 RGCC HBA2
KISS1 EBLN1 CDK5R2 KEAP1 LONRF3 NRN1 WFDC1 LOC107986837 RRH IL17D PLAAT2 SOFU1 ASB5 TEKTL1 INSM1 ADAMTSL5 PNRC1 HBA1 ERVV-1 MOBP OCM2 DERPC GOLGA7B UBXN10 ZCCHC13
H3C14 LMAN1L ALOX15 RS1 SMLR1 LCN15 TLDC2 RHOXF2 GRAP2 MBOAT4 SRGN C19orf67 PRSS33 GALNT7 ADH1B FNDC9 AJM1 TNFRSF14 GJA3 LTBR ALOX15B SYPL1 IZUMO4 PRKAA1 SLC10A6
AMER3 TMCO2 RPL14 OGFOD2 MAGEF1 TG S100A5 CPLANE2 NYAP2 CDK11A ITGA11 HEATR9 NPBWR1 PNPLA1 GNG13 TMEM176A ADAM7 RPL41 TPPP3 TMEM132C PRSS38 MOS ISL1 OLR1 INKA1
FOXP3 SNX10 PRSS21 MSL2 KCNMB1 PAX7 PCDHGA7 ALX4 GLOD5 MAP3K14 DDX53 TMEM184B ANKRD34A IL2RB MAB21L1 OR5H2 GCK PGM5 OR5V1 TOPAZ1 CTSS CSRP3 RUNDC3A WARS1 TCF21
IL19 EAF2 TAS2R1 ZAR1L RPA4 RPL34 ANO3 VCX3A
